# CPC009 A549 6H-BRD-K51443908-10.0

Organism: Homo sapiens
Source: Enrichr library LINCS L1000 Chem Pert
Set type: genes differentially expressed after treatment with a drug or compound
Resource: https://clue.io/

Up-regulated or higher (66):
- AAK1 (AP2 associated kinase 1)
- ADCYAP1 (adenylate cyclase activating polypeptide 1)
- ADH5 (alcohol dehydrogenase 5 (class III), chi polypeptide)
- ALG8 (ALG8 alpha-1,3-glucosyltransferase)
- APBA1 (amyloid beta precursor protein binding family A member 1)
- ARID1A (AT-rich interaction domain 1A)
- ARIH1 (ariadne RBR E3 ubiquitin protein ligase 1)
- ART3 (ADP-ribosyltransferase 3 (inactive))
- ASAP3 (ArfGAP with SH3 domain, ankyrin repeat and PH domain 3)
- ASRGL1 (asparaginase and isoaspartyl peptidase 1)
- ATP2B1 (ATPase plasma membrane Ca2+ transporting 1)
- ATXN2L (ataxin 2 like)
- AURKA (aurora kinase A)
- BEND5 (BEN domain containing 5)
- BFSP1 (beaded filament structural protein 1)
- BMP10 (bone morphogenetic protein 10)
- C1orf35 (chromosome 1 open reading frame 35)
- C2CD5 (C2 calcium dependent domain containing 5)
- CAPRIN2 (caprin family member 2)
- CBLL1 (Cbl proto-oncogene like 1)
- CCL5 (C-C motif chemokine ligand 5)
- CCNC (cyclin C)
- CD33 (CD33 molecule)
- CDC14A (cell division cycle 14A)
- CDH3 (cadherin 3)
- CDV3 (CDV3 homolog)
- CFH (complement factor H)
- CGREF1 (cell growth regulator with EF-hand domain 1)
- CHCHD7 (coiled-coil-helix-coiled-coil-helix domain containing 7)
- CHML (CHM like Rab escort protein)
- CHRNG (cholinergic receptor nicotinic gamma subunit)
- CLDN15 (claudin 15)
- COCH (cochlin)
- CPN2 (carboxypeptidase N subunit 2)
- CREB1 (cAMP responsive element binding protein 1)
- CYP51A1 (cytochrome P450 family 51 subfamily A member 1)
- DENR (density regulated re-initiation and release factor)
- DHRS12 (dehydrogenase/reductase 12)
- DHX38 (DEAH-box helicase 38)
- DNAH3 (dynein axonemal heavy chain 3)
- DNTTIP2 (deoxynucleotidyltransferase terminal interacting protein 2)
- EDA (ectodysplasin A)
- EHMT1 (euchromatic histone lysine methyltransferase 1)
- EIF3G (eukaryotic translation initiation factor 3 subunit G)
- EIF4B (eukaryotic translation initiation factor 4B)
- ELK1 (ETS transcription factor ELK1)
- EPOR (erythropoietin receptor)
- FBXL12 (F-box and leucine rich repeat protein 12)
- GULP1 (GULP PTB domain containing engulfment adaptor 1)
- H4C4 (H4 clustered histone 4)
- HACD3 (3-hydroxyacyl-CoA dehydratase 3)
- HIC2 (HIC ZBTB transcriptional repressor 2)
- HSD17B11 (hydroxysteroid 17-beta dehydrogenase 11)
- ITGA7 (integrin subunit alpha 7)
- KIAA0753 (KIAA0753)
- NALF2 (NALCN channel auxiliary factor 2)
- NOS3 (nitric oxide synthase 3)
- NPHP4 (nephrocystin 4)
- SIRT3 (sirtuin 3)
- SLC5A6 (solute carrier family 5 member 6)
- TEDC2 (tubulin epsilon and delta complex 2)
- TRIM13 (tripartite motif containing 13)
- UBQLN2 (ubiquilin 2)
- VAPB (VAMP associated protein B and C)
- ZNF783 (zinc finger protein 783)
- ZNHIT6 (zinc finger HIT-type containing 6)

Down-regulated or lower (47):
ACTL7A, APOA1, ARF6, ASB4, ASGR1, B3GALT1, BNC2, CARS2, CCND3, CD320, CD8A, CDC42, CDC45, CDK6, CDKN1C, COG7, COX7A2, COX7B, CUL9, DDR1, DNASE1L1, DPF2, DPY19L2P2, EED, EGFL6,
EML3, GFPT1, GOLT1B, HAUS7, HSPH1, IGF2R, ITSN1, KNOP1, MBNL1, MELK, MPP3, MYCBP2, MYO1F, NRAS, NREP, PCM1, PPP1R17, PTK2B, STAT3, TUBB6, VPS26C, ZFTA
